Gene list: CLN6
Species: Homo sapiens
Database: Harmonizome dataset CM4AI KOLF21J CRISPRi Gene Perturbation Atlas
Description: ceroid-lipofuscinosis, neuronal 6, late infantile, variant. This gene is one of eight which have been associated with neuronal ceroid lipofuscinoses (NCL). Also referred to as Batten disease, NCL comprises a class of autosomal recessive, neurodegenerative disorders affecting children. The genes responsible likely encode proteins involved in the degradation of post-translationally modified proteins in lysosomes. The primary defect in NCL disorders is thought to be associated with lysosomal storage function. [provided by RefSeq, Oct 2008] (NCBI Entrez Gene Database, 54982)
Set type: gene perturbation
Association: gene-gene perturbation associations by differential expression of gene A following perturbation of gene B
Measurement: gene expression by RNA-seq

Increased expression (290):
NAPSA, RSPO3, TNFSF13, C19orf67, GIMAP4, C11orf87, BRINP3, TDRD9, F2, SOWAHB, LONRF3, S100A5, SPINK13, ASB17, PAX7, TKTL1, SPOCK2, CHADL, SLC6A7, FAM167A, CHRNG, ZNF492, COLEC10, NIPSNAP3B, AKR1C2,
HGD, TMEM151A, WT1, OXT, BHMT2, DCST1, IRX3, CD226, ZC3H11B, ASCL2, NLRP9, IFITM10, SDSL, TGM5, GABRG1, CIB4, PARP15, ANKRD30A, WNK4, R3HDML, CORO6, AVP, BMP3, MYO1G, VCX,
MYL7, FAM181B, LRTM3, SPAG6, SPAG8, TIE1, LHX1, MAPK8IP2, CATSPERH, PNLIPRP2, ADGRG3, OR6F1, ADRB1, GCSAM, HNF1B, MOV10L1, PXDC1, SHC4, SAMD11, ABHD15, C9, FKBP6, HAO2, SLC7A13, OR9H1,
FAM240C, CIBAR2, CFAP276, RTL5, JAML, DIPK2B, SMIM38, ANGPTL8, H3-5, VSIR, NECTIN4, TSPO2, CCR4, OAS2, PCDHA8, COX7A1, ATP13A4, SLC22A16, P2RY6, TAS2R5, FABP9, COL19A1, CFHR3, LAPTM5, CD96,
PTPRH, LGALS7B, TEX101, ARMS2, RASAL3, MYOC, KCNT1, C1QTNF9, ZNF257, MC1R, PDE1B, TACSTD2, ZIC4, KCNG2, CLEC3A, EGFLAM, PDCL2, EGR3, DNAH12, KLK11, ANKRD20A1, CST1, POF1B, EMILIN1, THTPA,
EDN1, SAMD9, GRIN1, IL17REL, MYF5, ERVV-2, AICDA, TCEA3, BSPH1, IL9R, CTXN2, ETNPPL, P2RX2, AQP3, CRYBB3, CXCR6, CPSF4L, APOC4, ANKRD61, SMIM23, KAZALD1, CAMK2B, HUS1B, SPATA3, SPATA31A1,
AQP4, CHI3L2, TEX19, DSC1, DRD3, AQP7, TTC9B, FIBIN, PAGE4, PCDHGB5, ZNF835, VTCN1, ROM1, SCN3A, PLGLB2, ERP27, CARD9, FAM25A, SLFN12L, EVI2A, CHRM4, CHST5, PTCRA, CFB, CCDC170,
RIIAD1, FCER1G, NAT16, RNF222, NPAS4, AKNAD1, SYT5, TBPL2, GCGR, TIGIT, TMPPE, TRIM7, CTRB1, CABP7, LHX2, HIGD2B, CLEC1A, HMGB4, LMX1A, ERVV-1, LGALS14, ZNF479, SMYD1, CMTM5, KRT15,
KRT17, PCDHGB4, IGFBP5, TRIM59, TMEM154, ASNS, MAP1LC3B, CNIH3, PSMA2, NME2, PAK4, TRAF5, MTX3, RPS2, TRPV2, HINT2, SLC5A4, CD70, RNASEL, PGAM2, SMIM47, CCN3, SEMA3B, HSH2D, PNMA6A,
ITPRID1, CLPP, AGBL4, SYNJ2, GADD45GIP1, ZFPM2, LENG1, NUP42, TMEM39A, ZNF689, TRIM32, SPMIP2, CCDC25, TMEM18, HHLA1, MRPL28, ARHGAP29, TSTD1, SHARPIN, ZKSCAN3, PODNL1, TRIM17, CES3, TOR4A, CRYZL2P-SEC16B,
POLR1H, SENP8, LRRC3B, SAMD1, ZNF541, IRAG2, CDH20, ZNF461, NOL4L, SNRPD1, RPL17, ALG12, CCDC91, HIKESHI, TRIM56, APBB1, REEP2, RPL13, NKAIN4, CAVIN3, INSIG1, WDR7, DNAH9, KLK8, PSMD8,
KATNB1, MTPAP, RPS23, EML6, BTG3, NCAM1, CD276, ACBD7, ARID4A, ADCY5, CCDC59, IRS2, GALNT16, B4GALNT4, SNTB1

Decreased expression (117):
- PLA2G10 (phospholipase A2 group X)
- ADAMTS15 (ADAM metallopeptidase with thrombospondin type 1 motif 15)
- AGA-DT (AGA divergent transcript)
- C1orf87 (chromosome 1 open reading frame 87)
- GHDC (GH3 domain containing)
- RNF112 (ring finger protein 112)
- NLRC3 (NLR family CARD domain containing 3)
- CFAP99 (cilia and flagella associated protein 99)
- TLR5 (toll like receptor 5)
- MYH15 (myosin heavy chain 15)
- KRT222 (keratin 222)
- LIMS2 (LIM zinc finger domain containing 2)
- OR2AG1 (olfactory receptor family 2 subfamily AG member 1)
- LMO1 (LIM domain only 1)
- CPLX1 (complexin 1)
- SHISA7 (shisa family member 7)
- VWC2L (von Willebrand factor C domain containing 2 like)
- LPO (lactoperoxidase)
- ANPEP (alanyl aminopeptidase, membrane)
- GADL1 (GAD like acidic amino acid decarboxylase 1)
- EFEMP2 (EGF-like fibulin extracellular matrix protein 2)
- CA7 (carbonic anhydrase 7)
- MYCT1 (MYC target 1)
- CLPSL1 (colipase like 1)
- HPCAL4 (hippocalcin like 4)
- SH3TC2 (SH3 domain and tetratricopeptide repeats 2)
- GOLGA6C (golgin A6 family member C)
- DAPL1 (death associated protein like 1)
- RIPK4 (receptor interacting serine/threonine kinase 4)
- CACNG2 (calcium voltage-gated channel auxiliary subunit gamma 2)
- XKRX (XK related X-linked)
- MYOCOS (myocilin opposite strand)
- HJV (hemojuvelin BMP co-receptor)
- GJD2 (gap junction protein delta 2)
- SEMA3G (semaphorin 3G)
- SPDYE17 (speedy/RINGO cell cycle regulator family member E17)
- PCDHGC3 (protocadherin gamma subfamily C, 3)
- ESR1 (estrogen receptor 1)
- MUC19 (mucin 19, oligomeric (gene/pseudogene))
- BCORL1 (BCL6 corepressor like 1)
- MRGPRF (MAS related GPR family member F)
- CIMAP3 (ciliary microtubule associated protein 3)
- MAST4 (microtubule associated serine/threonine kinase family member 4)
- FICD (FIC domain protein adenylyltransferase)
- HLA-DMA (major histocompatibility complex, class II, DM alpha)
- UBE2T (ubiquitin conjugating enzyme E2 T)
- PIK3C2A (phosphatidylinositol-4-phosphate 3-kinase catalytic subunit type 2 alpha)
- SLC25A24 (solute carrier family 25 member 24)
- CNNM1 (cyclin and CBS domain divalent metal cation transport mediator 1)
- CCDC22 (CCC complex scaffolding subunit CCDC22)
- GDPD5 (glycerophosphodiester phosphodiesterase domain containing 5)
- KIAA0513 (KIAA0513)
- ZNF837 (zinc finger protein 837)
- PITPNM3 (PITPNM family member 3)
- MAP10 (microtubule associated protein 10)
- ARHGEF10 (Rho guanine nucleotide exchange factor 10)
- CPSF4 (cleavage and polyadenylation specific factor 4)
- DLGAP4 (DLG associated protein 4)
- SMARCAD1 (SNF2 related chromatin remodeling ATPase with DExD box 1)
- POM121 (POM121 transmembrane nucleoporin)
- CSKMT (citrate synthase lysine methyltransferase)
- EME2 (essential meiotic structure-specific endonuclease subunit 2)
- SRRM1 (serine and arginine repetitive matrix 1)
- SOD1 (superoxide dismutase 1)
- REEP4 (receptor accessory protein 4)
- NR4A1 (nuclear receptor subfamily 4 group A member 1)
- CDR2L (cerebellar degeneration related protein 2 like)
- PSMD3 (proteasome 26S subunit, non-ATPase 3)
- LSMEM2 (leucine rich single-pass membrane protein 2)
- DCAF17 (DDB1 and CUL4 associated factor 17)
- COL4A5 (collagen type IV alpha 5 chain)
- TMEM102 (transmembrane protein 102)
- HYAL3 (hyaluronidase 3)
- FAT2 (FAT atypical cadherin 2)
- ZNF573 (zinc finger protein 573)
- NPL (N-acetylneuraminate pyruvate lyase)
- EFCAB6 (EF-hand calcium binding domain 6)
- TRAPPC1 (trafficking protein particle complex subunit 1)
- PCSK2 (proprotein convertase subtilisin/kexin type 2)
- CNST (consortin, connexin sorting protein)
- EFCAB10 (EF-hand calcium binding domain 10)
- TBC1D9 (TBC1 domain family member 9)
- PCDHA5 (protocadherin alpha 5)
- PPP2R5D (protein phosphatase 2 regulatory subunit B'delta)
- LGALS3BP (galectin 3 binding protein)
- NRDE2 (NRDE-2, necessary for RNA interference, domain containing)
- EXOC6B (exocyst complex component 6B)
- GNG3 (G protein subunit gamma 3)
- FLNB (filamin B)
- PDCD7 (programmed cell death 7)
- TMEM161A (transmembrane protein 161A)
- PTPN13 (protein tyrosine phosphatase non-receptor type 13)
- GALC (galactosylceramidase)
- TCEAL3 (transcription elongation factor A like 3)
- TRPS1 (transcriptional repressor GATA binding 1)
- CDC27 (cell division cycle 27)
- INO80D (INO80 complex subunit D)
- MAP1LC3B2 (microtubule associated protein 1 light chain 3 beta 2)
- FUS (FUS DNA/RNA binding protein)
- ZFAND3 (zinc finger AN1-type containing 3)
- TSFM (Ts translation elongation factor, mitochondrial)
- TIGD7 (tigger transposable element derived 7)
- ACTN3 (actinin alpha 3)
- RFC1 (replication factor C subunit 1)
- EEF1AKMT2 (EEF1A lysine methyltransferase 2)
- ZNF470 (zinc finger protein 470)
- SCARF2 (scavenger receptor class F member 2)
- ZNF677 (zinc finger protein 677)
- SLC1A2 (solute carrier family 1 member 2)
- RASL12 (RAS like family 12)
- DCAF6 (DDB1 and CUL4 associated factor 6)
- TNFRSF10C (TNF receptor superfamily member 10c)
- TMT1A (thiol methyltransferase 1A)
- CNOT4 (CCR4-NOT transcription complex subunit 4)
- LYPLAL1 (lysophospholipase like 1)
- AAAS (aladin WD repeat nucleoporin)
- SAT1 (spermidine/spermine N1-acetyltransferase 1)
